24hr terbinafine
Rattus norvegicus, Enrichr library TG GATES 2020

Set type: genes differentially expressed in rat or human cells and tissues after a compound
Resource: https://toxico.nibiohn.go.jp/english/

Genes (399):
Spc25, Tfe3, Gsta3, Pter, Blm, Enc1, Ehhadh, Mcrip2, Zwint, Zwilch, Cyp1a1, Mki67, MCHM2, Col6a3, Cd79b, Sv2b, Rcan1, Rfc2, Arpp19, Pdk4, Pla2g12a, Zbtb34, Tyms, Nsd3, Stac3,
Crem, Pgp, RT1-S3, LOC100912041, Arrdc4, Inhba, Alas1, Cpt2, Dhdds, Gins4, Coro2a, Cpne8, Gimap4, Foxa3, Slc25a42, Me1, Plk1, Dut, Pbk, Usp14, Rrm1, Mcm4, Crot, Melk, Ier2,
Hnrnpu, Nim1k, Pnpla3, Phka1, B3gnt2, Pmm1, Espl1, Chordc1, Aurkb, Ildr2, Mylip, Tfrc, Ncapd2, Rbm39, Spsb4, Adh4, Pole2, Xrn1, Hspb8, Slc6a13, Cdkn2c, Timm8a1, Zfp420, Hsdl2, Prkcb,
Aco1, Rfc3, Acot4, Ugt2b1, Gpsm2, Crat, Mms22l, Nusap1, Bcl6b, Slc25a23, Dact2, Rnaseh2b, Trim37, Hadha, Mcm6, Gpatch4, Cdk1, Fabp5, Prodh1, Zfhx4, LOC102555400, Mafb, Ppcs, Slc37a4, Mcm5,
Por, Cyp4a1, Pik3r1, Stbd1, Gtpbp4, Dixdc1, Tsc22d1, Sdr42e1, Nap1l1, Gmnn, Lgals9, Fndc4, R3hdm2, Akr7a3, Id4, Neto2, Rapgef4, Mad2l1, Mgll, Psmd14, Ptprf, Mcm7, Dlgap5, Gclc, Trib3,
Hsph1, Nbn, Satb1, Ccnl2, Dusp1, Hdc, Acot3, Kiaa0040, Cmss1, Kifc1, Pnisr, Slco1a4, Adgrv1, Stra6l, Cyfip2, Creb3l3, Rtn4rl1, Rab30, Hadhb, Foxm1, Tubb6, Txnrd1, Pkmyt1, Ecpas, Lrp5,
Map4k4, AMD2, Tsku, Angptl4, GM4961, Ndc1, Sack1d, Srxn1, Pdk1, H2al2l, Gdf15, Mdc1, Ifi27l2a, Sgk1, Kif22, Bub1, Abcc3, Cep76, Top2a, Atp5if1, Extl1, Mdh1, Hamp, Zfp367, Mup4l1,
Oaf, Slfn3, Nceh1, Pold2, Mcm3, Rnps1, Coa5, Ezh2, Vnn1, Usp18, Ect2, Dscc1, Psmd12, Tsr1, Kntc1, E2f1, Rhof, Ephx1, Yars2, Plin5, Pparg, Wsb1, Thrsp, Sult2a2, Rpa2,
Slc9a9, Cenpk, Mrpl49, Mx2, Cdca3, Csrp2, Smc4, Cdca5l1, Hmox1, Dctpp1, Acot7, Slc22a5, Tmem86a, Usp10, Npas2, Arhgef3, Cyp2t1, Pklr, C2h4orf46, Atosa, Gtse1, Acot2, Tmpo, Tmem14c, Lima1,
Aldh1b1, Sema4a, Sez6, Decr2, Eci1, Prc1, Ugdh, Ndufaf4, Pmf1, Lactb2, Sds, Rcc2, Ethe1, Nrg1, Acyp1, Mx1, Ube2t, Ech1, Slc25a20, Cks2, Slc35e3, Mboat1, Rfc4, Caprin1, Chaf1a,
Tcp1, Stk24, Arhgap11a, Lig1, Gsr, Tcf19, Psmb9, GM14744, Rbm5, Tfap4, Gtf2h1, Tom1l2, Cidea, Hsd17b2, Ppm1k, Gclm, Tk1, Tgfa, Nupr1, Pola1, Vwa8, Aldh1a1, Vegfa, Aurka, Uhrf1,
Ccne2, Aig1, Gpr108, Acvr1, Gar1, Hat1, ALDR5, Cdca2, Polr3g, Phtf1, Pole, Bmf, Dicer1, Prps2, Hes6, Ctps1, Bbs2, Tet2, Fnip1, Cryl1, Acot1, Cdk2, Gpx2, Mid1ip1, Cmya5,
Tnfaip8l1, Apex1, Psmd5, Nrbp2, Esco2, Crybg2, Ptgr2, Dctd, Mmgt1, Ppil3, Slc22a23, Vrk1, Pcna, Htatip2, Olr59, Ccnd1, Ero1b, Ccna2, Dnajb1, Fnip2, Shcbp1, Smim24, Dhrs7, Racgap1, Mis18a,
Ncapg2, Ppp1r3b, Dtl, Pclaf, Sgo1, Creg1, Pex11a, Mdm2, Iqgap3, Tubgcp2, Smc2, Cpt1a, Oas1a, Decr1, Nop56, Haus4, Gnat3, Rsrp1, Lgals8, Cdt1, Eci2, Abcc4, Ppat, Ahsa1, Hmmr,
LOC501038, Cenpn, Ca3, Akap5, Inhbe, Cyp4a3, Trub1, Tubb4b, Tmem120a, Ube2c, Pnpla8, Ablim3, Foxa1, Apbb3, Arhgef19, Idi1, Atxn7l1, Anxa7, Obp3, LOC100912093, Gins1, Plk4, Cacna2d3, Pno1, Tmem33,
Tkfc, Slc25a48, Chchd6, Kif23, Tacc3, Timm9, Mybl1, Slc3a2, Prkab1, Cacybp, Tsx, Timm10b, Osbpl7, Rbl1, Hlcs, Cyp1a2, Tubb5, Plek2, Ccnb1, Gde1, Colq, Lsm2, Ska1, Abhd1
